Fluoxymesterone
Homo sapiens, Harmonizome dataset DeepCoverMOA Drug Mechanisms of Action

An anabolic androgenic steroid that has formula C20H29FO3. (Chemical Entities of Biological Interest Ontology, CHEBI_5120)

Link: https://pubchem.ncbi.nlm.nih.gov/compound/6446
Set type: drug perturbation
Association: gene-small molecule associations by differential expression of gene following small molecule perturbation
Measurement: protein expression by mass spectrometry

High expression (100):
EPHA4 MARCHF7 SH3YL1 FBXW2 KMT2B DNAH5 CDCA4 TUB TTLL4 GFOD2 NR1D2 SLC6A17 PARP16 RUNDC1 HMBOX1 PLEKHH2 CDKN3 DOP1A TMEM186 POLR1D GALNT5 SMCR8 ZNF428 CASTOR2 C7
PHF1 KCTD2 ZNF397 FZD3 NADK LRP11 PRAME SLC16A10 PISD LRFN1 WDFY2 ARNT2 EED ZNF286B LCORL LRRC45 AZGP1 GALNT11 NRP1 CPN1 MYPOP DOLK FTL ZNF593 GTF2A1
SELENOW ANKRD18B NDFIP1 KDM5B GLMP CLTCL1 SYBU C1orf50 KSR1 RAD51D POTEE B2M TANC2 CBFA2T2 C5 CMPK2 TEAD2 DNA2 ACOT8 MRFAP1 H3-3A TMEM230 KMT5C HTT ZNF888
DYNLT3 CFAP58 COL6A3 SRCIN1 ACTN3 GPN3 SBSN TYSND1 PRELID3B MTHFD2L NPDC1 GNAZ CYBA TAF3 PTPN18 COMMD6 NOMO1 ZNF14 ZNF823 TRNP1 HSBP1 NRIP1 RP9 BBS9 DGKH

Low expression (99):
- PIP (prolactin induced protein)
- CELSR3 (cadherin EGF LAG seven-pass G-type receptor 3)
- NUDT12 (nudix hydrolase 12)
- NEIL1 (nei like DNA glycosylase 1)
- MAGEA12 (MAGE family member A12)
- TREX1 (three prime repair exonuclease 1)
- AGTRAP (angiotensin II receptor associated protein)
- ZNF524 (zinc finger protein 524)
- ZNF624 (zinc finger protein 624)
- TMEM9 (transmembrane protein 9)
- ENDOV (endonuclease V)
- GJC1 (gap junction protein gamma 1)
- PYGM (glycogen phosphorylase, muscle associated)
- RPUSD1 (RNA pseudouridine synthase domain containing 1)
- SLC25A52 (solute carrier family 25 member 52)
- TGFB1I1 (transforming growth factor beta 1 induced transcript 1)
- PLEKHG6 (pleckstrin homology and RhoGEF domain containing G6)
- PXYLP1 (2-phosphoxylose phosphatase 1)
- ZNF12 (zinc finger protein 12)
- LRRC28 (leucine rich repeat containing 28)
- CREG1 (cellular repressor of E1A stimulated genes 1)
- MEF2A (myocyte enhancer factor 2A)
- BHLHE40 (basic helix-loop-helix family member e40)
- ZNF91 (zinc finger protein 91)
- LYSMD3 (LysM domain containing 3)
- ZBED6 (zinc finger BED-type containing 6)
- RINL (Ras and Rab interactor like)
- SMIM12 (small integral membrane protein 12)
- RETREG2 (reticulophagy regulator family member 2)
- GCNT1 (glucosaminyl (N-acetyl) transferase 1)
- GPR161 (G protein-coupled receptor 161)
- CDPF1 (cysteine rich DPF motif domain containing 1)
- ATG4D (autophagy related 4D cysteine peptidase)
- ANKRD13B (ankyrin repeat domain 13B)
- LZTR1 (leucine zipper like post translational regulator 1)
- MLXIPL (MLX interacting protein like)
- LYSMD1 (LysM domain containing 1)
- CNIH4 (cornichon family member 4)
- HGFAC (HGF activator)
- IFI30 (IFI30 lysosomal thiol reductase)
- PMF1 (polyamine modulated factor 1)
- ANXA6 (annexin A6)
- HIPK1 (homeodomain interacting protein kinase 1)
- PRXL2A (peroxiredoxin like 2A)
- ELFN1 (extracellular leucine rich repeat and fibronectin type III domain containing 1)
- KALRN (kalirin RhoGEF kinase)
- TMEM135 (transmembrane protein 135)
- KRTCAP3 (keratinocyte associated protein 3)
- SMPD1 (sphingomyelin phosphodiesterase 1)
- IQCB1 (IQ motif containing B1)
- MMP15 (matrix metallopeptidase 15)
- NME6 (NME/NM23 nucleoside diphosphate kinase 6)
- COMMD10 (COMM domain containing 10)
- ATG4A (autophagy related 4A cysteine peptidase)
- MLST8 (MTOR associated protein MLST8)
- QTMAN (queuosine-tRNA mannosyltransferase)
- C2orf42 (chromosome 2 open reading frame 42)
- ZNF324 (zinc finger protein 324)
- TET2 (tet methylcytosine dioxygenase 2)
- TNFRSF12A (TNF receptor superfamily member 12A)
- DPY30 (dpy-30 histone methyltransferase complex regulatory subunit)
- CDC26 (cell division cycle 26)
- RFX2 (regulatory factor X2)
- MOB3A (MOB kinase activator 3A)
- TOMM40L (translocase of outer mitochondrial membrane 40 like)
- ETV3 (ETS variant transcription factor 3)
- PIM1 (Pim-1 proto-oncogene, serine/threonine kinase)
- RCAN1 (regulator of calcineurin 1)
- ZNF511 (zinc finger protein 511)
- PLEC (plectin)
- WASHC3 (WASH complex subunit 3)
- TSTD1 (thiosulfate sulfurtransferase like domain containing 1)
- ALPK1 (alpha kinase 1)
- YAF2 (YY1 associated factor 2)
- IFITM3 (interferon induced transmembrane protein 3)
- RNF130 (ring finger protein 130)
- SUPT7L (SPT7 like, STAGA complex subunit gamma)
- TOMM7 (translocase of outer mitochondrial membrane 7)
- TJAP1 (tight junction associated protein 1)
- MAGEA6 (MAGE family member A6)
- POLR2M (RNA polymerase II subunit M)
- NR3C1 (nuclear receptor subfamily 3 group C member 1)
- ZNF227 (zinc finger protein 227)
- ABLIM3 (actin binding LIM protein family member 3)
- GALNT4 (polypeptide N-acetylgalactosaminyltransferase 4)
- OSGIN2 (oxidative stress induced growth inhibitor family member 2)
- SLC12A4 (solute carrier family 12 member 4)
- IL27RA (interleukin 27 receptor subunit alpha)
- NRBP2 (nuclear receptor binding protein 2)
- CDC42EP3 (CDC42 effector protein 3)
- PSAP (prosaposin)
- ZNF460 (zinc finger protein 460)
- MAPK12 (mitogen-activated protein kinase 12)
- GPAT2 (glycerol-3-phosphate acyltransferase 2, mitochondrial)
- DZIP3 (DAZ interacting zinc finger protein 3)
- HROB (homologous recombination factor with OB-fold)
- GATA6 (GATA binding protein 6)
- CST6 (cystatin E/M)
- ETAA1 (ETAA1 activator of ATR kinase)
